Organism: Homo sapiens
Source: Enrichr library LINCS L1000 Chem Pert
Set type: genes differentially expressed after treatment with a drug or compound
Resource: https://clue.io/

Up-regulated or higher (75):
- LAMB3 (laminin subunit beta 3)
- SQOR (sulfide quinone oxidoreductase)
- EPHA2 (EPH receptor A2)
- TCF4 (transcription factor 4)
- EMP1 (epithelial membrane protein 1)
- FOSL1 (FOS like 1, AP-1 transcription factor subunit)
- FHL2 (four and a half LIM domains 2)
- IER3 (immediate early response 3)
- LCN2 (lipocalin 2)
- RAB29 (RAB29, member RAS oncogene family)
- NQO1 (NAD(P)H quinone dehydrogenase 1)
- EGR1 (early growth response 1)
- PROCR (protein C receptor)
- NOS3 (nitric oxide synthase 3)
- AHNAK2 (AHNAK nucleoprotein 2)
- IGFBP5 (insulin like growth factor binding protein 5)
- CEMIP (cell migration inducing hyaluronidase 1)
- F2R (coagulation factor II thrombin receptor)
- KRT18 (keratin 18)
- MAPKAPK2 (MAPK activated protein kinase 2)
- ANXA3 (annexin A3)
- PHLDA2 (pleckstrin homology like domain family A member 2)
- CDA (cytidine deaminase)
- ACTN1 (actinin alpha 1)
- GEM (GTP binding protein overexpressed in skeletal muscle)
- SC5D (sterol-C5-desaturase)
- DUSP5 (dual specificity phosphatase 5)
- SOX9 (SRY-box transcription factor 9)
- CD24 (CD24 molecule)
- MGLL (monoglyceride lipase)
- COL9A3 (collagen type IX alpha 3 chain)
- LAPTM5 (lysosomal protein transmembrane 5)
- CHST15 (carbohydrate sulfotransferase 15)
- MYO6 (myosin VI)
- SQSTM1 (sequestosome 1)
- CCN1 (cellular communication network factor 1)
- CEACAM6 (CEA cell adhesion molecule 6)
- S100A11 (S100 calcium binding protein A11)
- PIP (prolactin induced protein)
- GLRX (glutaredoxin)
- SOX4 (SRY-box transcription factor 4)
- SULT1C2 (sulfotransferase family 1C member 2)
- LTF (lactotransferrin)
- S100A12 (S100 calcium binding protein A12)
- G0S2 (G0/G1 switch 2)
- SERPINB5 (serpin family B member 5)
- RAB31 (RAB31, member RAS oncogene family)
- THBS2 (thrombospondin 2)
- LIMA1 (LIM domain and actin binding 1)
- SLPI (secretory leukocyte peptidase inhibitor)
- LRP10 (LDL receptor related protein 10)
- ZYX (zyxin)
- CLTB (clathrin light chain B)
- CBR1 (carbonyl reductase 1)
- TJP2 (tight junction protein 2)
- INPP1 (inositol polyphosphate-1-phosphatase)
- GRB10 (growth factor receptor bound protein 10)
- TFPI (tissue factor pathway inhibitor)
- LAMC2 (laminin subunit gamma 2)
- PLBD1 (phospholipase B domain containing 1)
- TUBB6 (tubulin beta 6 class V)
- RALB (RAS like proto-oncogene B)
- FXYD5 (FXYD domain containing ion transport regulator 5)
- ITPR3 (inositol 1,4,5-trisphosphate receptor type 3)
- ELK3 (ETS transcription factor ELK3)
- S100A9 (S100 calcium binding protein A9)
- PYGB (glycogen phosphorylase B)
- MMP9 (matrix metallopeptidase 9)
- DUSP6 (dual specificity phosphatase 6)
- NCF2 (neutrophil cytosolic factor 2)
- TM4SF1 (transmembrane 4 L six family member 1)
- VCL (vinculin)
- CXCL8 (C-X-C motif chemokine ligand 8)
- SFN (stratifin)
- GAL (galanin and GMAP prepropeptide)

Down-regulated or lower (37):
AK4, ALDH1A1, ATP2B1, C5, CADM1, CD36, CDO1, CEBPA, CLU, EMX2, ENPP2, EXOSC4, FKBP11, FXYD1, GALNT3, HMOX1, IFIT1, IGFBP2, IGFBP7, IL1R1, LOC100505650, MAOA, MT1M, MTSS1, MYO1B,
NRCAM, PENK, PID1, PLK2, RARRES2, SERINC5, SERPING1, SIK1, SLC39A6, SPOCK1, TRIB2, TRIM24

Set: LJP009 HEPG2 24H-SB-203580-10
